Organism: Homo sapiens
Source: Enrichr library LINCS L1000 Chem Pert
Set type: genes differentially expressed after treatment with a drug or compound
Resource: https://clue.io/

Up-regulated or higher (53):
ADAM17, ADCY3, ADCYAP1, ADM, AGK, ANK1, ANKMY1, ANKRD12, ARFGEF1, ATF2, ATP2C1, BIRC2, BRD4, CA14, CAPN1, CAPN10, CASKIN2, CCNA2, CDK1, CFH, CHRNG, CLEC4A, COMMD4, COMT, CRH,
CRYZ, DENR, DST, DUSP22, EBP, EDA, ETV2, EYA2, FST, GATA1, GJD2, GTF2H3, H2BC8, HCCS, HK1, JPT2, MFSD1, MLEC, MYO10, NTRK2, PDLIM2, PKP3, POP4, PROS1, RAP1GAP,
TP53, TSKU, VAV3

Down-regulated or lower (30):
- ABHD2 (abhydrolase domain containing 2, acylglycerol lipase)
- ACAA1 (acetyl-CoA acyltransferase 1)
- ADCK2 (aarF domain containing kinase 2)
- ALOX12 (arachidonate 12-lipoxygenase, 12S type)
- ARL1 (ARF like GTPase 1)
- ASF1A (anti-silencing function 1A histone chaperone)
- ATP2B2 (ATPase plasma membrane Ca2+ transporting 2)
- AURKA (aurora kinase A)
- BDH2 (3-hydroxybutyrate dehydrogenase 2)
- CCDC85C (coiled-coil domain containing 85C)
- CCL18 (C-C motif chemokine ligand 18)
- CHST3 (carbohydrate sulfotransferase 3)
- CLPTM1 (CLPTM1 regulator of GABA type A receptor forward trafficking)
- DPP6 (dipeptidyl peptidase like 6)
- DTNB (dystrobrevin beta)
- EED (embryonic ectoderm development)
- FOLH1 (folate hydrolase 1)
- FTCD (formimidoyltransferase cyclodeaminase)
- GAPVD1 (GTPase activating protein and VPS9 domains 1)
- HAP1 (huntingtin associated protein 1)
- HSPH1 (heat shock protein family H (Hsp110) member 1)
- IFNA2 (interferon alpha 2)
- ITGB4 (integrin subunit beta 4)
- LPGAT1 (lysophosphatidylglycerol acyltransferase 1)
- MELK (maternal embryonic leucine zipper kinase)
- NCK2 (NCK adaptor protein 2)
- NR0B2 (nuclear receptor subfamily 0 group B member 2)
- RXYLT1 (ribitol xylosyltransferase 1)
- SH3BP5 (SH3 domain binding protein 5)
- TNIP1 (TNFAIP3 interacting protein 1)

Gene set: CPC006 HT29 6H-BRD-K12184916-0.63
